Organism: Homo sapiens
Source: Enrichr library LINCS L1000 Chem Pert
Set type: genes differentially expressed after treatment with a drug or compound
Resource: https://clue.io/

Up-regulated or higher (138):
ABCC1, AHNAK2, AKAP12, ALDH3B1, AMDHD2, ANXA4, ARID5B, ASS1, ATP9A, BEX1, BTG1, CA1, CBLB, CCN2, CD52, CD55, CDIPT, CDKN1A, CDKN1B, CFB, CIAO3, CIRBP, CLCN7, CLDN4, CLIC5,
CNN1, CTSA, CXCL8, DEPP1, DHRS3, DUSP4, EFEMP2, EFNA1, EGFR, EIF3F, ERBB2, ETHE1, FABP4, FOXO1, GAB2, GADD45B, GAS6, GPNMB, GPX1, GPX3, GYPC, H2AC6, HACD1, HLA-E, HSD17B11,
IDS, IFI6, IGBP1, IRF6, IRS2, KLF6, KLHL24, KRT19, KRT7, LAMA3, LAMB2, LCN2, LETMD1, LXN, MAFF, MARF1, MCOLN1, ME3, MGAT4B, MID1, MSLN, MTSS1, MVP, MYL9, N4BP2L2,
NEAT1, NEU1, NOP53, NPIPB3, NUPR1, OPTN, PAPSS2, PBXIP1, PDGFC, PDZK1IP1, PGGHG, PIK3IP1, PLA2G4C, POLD4, POLR1D, PPL, PPP1R15A, PROM1, PRSS23, PRUNE2, PTGS2, PXDN, QPCT, RARRES1, RIOK3,
RND3, RTN2, S100P, SEMA3B, SLC25A6, SLC35A3, SLC38A2, SNCA, SNHG32, SOD2, SOX4, SPINT1, SPON2, SPSB3, SQSTM1, SRSF6, ST6GALNAC2, STK38L, TBX3, TFPI2, TGM2, THBS3, TIMP3, TMEM140, TNFRSF14,
TNFRSF21, TPP1, TRAF5, TRAM1, TSPAN4, TTC17, TUSC3, VAT1, WDR13, WDR45, YPEL5, ZNF91, ZSCAN18

Down-regulated or lower (133):
ABCC5, ACAT2, AK4, AKR1C1, AMD1, ANP32E, ASF1A, ASF1B, ATAD2, AURKB, BARD1, BNIP3, BUB1, CCNA2, CCNE2, CCNF, CDC45, CDC6, CDK1, CDK2, CDKN3, CEP55, CFH, CHEK2, CKS1B,
CSRP2, CSTA, CXCL11, CXCL14, CYCS, DBF4, DBI, DCXR, DDIT4, DHFR, DIO2, DPT, DTL, EBP, ECI2, EFHD1, EIF5A, ENO1, EREG, FABP1, FAH, FAM162A, FANCI, FASN, FASTKD3,
FBP1, FBXO5, FEN1, GGCT, GINS1, GINS2, GPI, GPR88, GSTM3, H2AX, H4C3, HAT1, HPRT1, HSPA14, IGFBP5, IL1R2, LMNB1, LRRC17, MAD2L1, MCM10, MCM3, MCM4, MCM6, MELK, MYBL2,
MYBPC1, MYCBP, NEIL3, NME1, NREP, NRGN, OIP5, PBK, PDGFRA, PDSS1, PFKFB3, PGK1, PHGDH, PKM, PLOD2, PLPPR1, POLE2, PPIF, PPP1R3C, PRDX1, PRIM1, PSMD1, RAD51C, RFC3, RFC4,
RIOX2, RPA3, RRM2, SACS, SESN1, SFN, SGMS1, SHCBP1, SKP1, SKP2, SMC2, SNRPG, SPC25, SRM, SSX2IP, STRA13, SUB1, SUV39H1, SYNCRIP, TDO2, TF, TFAM, TFDP1, TIPIN, TK1,
TMEM14A, TMEM97, TMPO, TRIP13, TUBG1, UCHL1, USP1, VRK1

Gene list: LJP005 PC3 24H-NVP-BEZ235-10
